# CRCGN008_HEPG2_24H:J17

Organism: Homo sapiens
Source: Harmonizome dataset Carcinogenome Chemical Perturbation Carcinogenicity Signatures
Set type: small molecule perturbation
Association: gene-small molecule perturbation associations by differential expression of gene following small molecule perturbation
Measurement: gene expression by L1000 assay

DMSO perturbation at 24 h in HEPG2 (Carcinogenome)

Increased expression (36):
HLA-DMA, NUDT9, P4HTM, INPP4B, CCDC85B, ADGRE5, PPP1R13B, HLA-DRA, SSBP2, SNAP25, GPER1, PEX11A, VGLL4, CCL2, EZH2, PRR15L, IKBKE, RRS1, SRC, GSTZ1, BPIFA1, YTHDF1, TNFSF12-TNFSF13, FGF4, WASF3,
SCRN1, EPHA3, CASP10, PRELID3A, WDTC1, FBP1, DNAJC15, CRYGB, HSPB7, STK26, NR0B2

Decreased expression (27):
ST6GALNAC2 OXA1L UGDH TLCD3A TRIB3 NRIP1 LDHD ANKRD10 PCNA NT5DC2 FASTKD5 MAP7 VDAC1 PKIG FABP5 CCNB2 CRK ALDH7A1 LRPAP1 CA2 DUSP14 PCGF3 PLEKHA1 PRODH SPRR1A
STAM LOC102724428
